Organism: Homo sapiens
Source: Enrichr library Proteomics Drug Atlas 2023
Set type: proteins whose abundance changes after treatment with a compound
Resource: https://www.nature.com/articles/s41587-022-01539-0

Up-regulated or higher (143):
- ACBD6 (acyl-CoA binding domain containing 6)
- ADAT2 (adenosine deaminase tRNA specific 2)
- ARHGAP45 (Rho GTPase activating protein 45)
- ARHGEF4 (Rho guanine nucleotide exchange factor 4)
- ARID3A (AT-rich interaction domain 3A)
- ARSD (arylsulfatase D)
- ATP6V0C (ATPase H+ transporting V0 subunit c)
- B3GNT3 (UDP-GlcNAc:betaGal beta-1,3-N-acetylglucosaminyltransferase 3)
- BAG1 (BAG cochaperone 1)
- BLOC1S4 (biogenesis of lysosomal organelles complex 1 subunit 4)
- CAPZB (capping actin protein of muscle Z-line subunit beta)
- CASP4 (caspase 4)
- CDC37 (cell division cycle 37, HSP90 cochaperone)
- CDK8 (cyclin dependent kinase 8)
- CHAC2 (ChaC glutathione specific gamma-glutamylcyclotransferase 2)
- CLK1 (CDC like kinase 1)
- CLPP (caseinolytic mitochondrial matrix peptidase proteolytic subunit)
- CLTA (clathrin light chain A)
- CNEP1R1 (CTD nuclear envelope phosphatase 1 regulatory subunit 1)
- COX18 (cytochrome c oxidase assembly factor COX18)
- CRABP2 (cellular retinoic acid binding protein 2)
- CREBZF (CREB/ATF bZIP transcription factor)
- CSNK1G2 (casein kinase 1 gamma 2)
- DENND4B (DENN domain containing 4B)
- DHRS2 (dehydrogenase/reductase 2)
- E4F1 (E4F transcription factor 1)
- EPM2AIP1 (EPM2A interacting protein 1)
- ERVK3-1 (endogenous retrovirus group K3 member 1)
- F13A1 (coagulation factor XIII A chain)
- F3 (coagulation factor III, tissue factor)
- F5 (coagulation factor V)
- FAM135B (family with sequence similarity 135 member B)
- FAM241A (family with sequence similarity 241 member A)
- FBF1 (Fas binding factor 1)
- FBXO44 (F-box protein 44)
- FBXW2 (F-box and WD repeat domain containing 2)
- FDPS (farnesyl diphosphate synthase)
- FDX1 (ferredoxin 1)
- FKBPL (FKBP prolyl isomerase like)
- FN1 (fibronectin 1)
- FRS2 (fibroblast growth factor receptor substrate 2)
- GALNT14 (polypeptide N-acetylgalactosaminyltransferase 14)
- GID8 (GID complex subunit 8 homolog)
- GLRX (glutaredoxin)
- GRPEL1 (GrpE like 1, mitochondrial)
- HIPK1 (homeodomain interacting protein kinase 1)
- HLA-F (major histocompatibility complex, class I, F)
- HPCAL4 (hippocalcin like 4)
- IFI30 (IFI30 lysosomal thiol reductase)
- IVNS1ABP (influenza virus NS1A binding protein)
- JAGN1 (jagunal vesicle mediated transporter 1)
- KATNBL1 (katanin regulatory subunit B1 like 1)
- KCNK1 (potassium two pore domain channel subfamily K member 1)
- KDM4B (lysine demethylase 4B)
- KLHL42 (kelch like family member 42)
- KMT5C (lysine methyltransferase 5C)
- LEPROTL1 (leptin receptor overlapping transcript like 1)
- LMO7 (LIM domain 7)
- LRRC58 (leucine rich repeat containing 58)
- LTBP3 (latent transforming growth factor beta binding protein 3)
- LUC7L3 (LUC7 like 3 pre-mRNA splicing factor)
- MAFK (MAF bZIP transcription factor K)
- MAP4 (microtubule associated protein 4)
- MATR3 (matrin 3)
- MCOLN3 (mucolipin TRP cation channel 3)
- MDP1 (magnesium dependent phosphatase 1)
- METTL26 (methyltransferase like 26)
- MFHAS1 (multifunctional ROCO family signaling regulator 1)
- MICB (MHC class I polypeptide-related sequence B)
- MIF (macrophage migration inhibitory factor)
- MIMS1 (mitochondrial inner membrane structural 1)
- MKRN1 (makorin ring finger protein 1)
- MMACHC (metabolism of cobalamin associated C)
- MTFR1L (mitochondrial fission regulator 1 like)
- MYCBP (MYC binding protein)
- MYH15 (myosin heavy chain 15)
- NAGS (N-acetylglutamate synthase)
- NAV3 (neuron navigator 3)
- NKAP (NFKB activating protein)
- NRP1 (neuropilin 1)
- NT5E (5'-nucleotidase ecto)
- ODC1 (ornithine decarboxylase 1)
- OIP5 (Opa interacting protein 5)
- PDCD2L (programmed cell death 2 like)
- PLAUR (plasminogen activator, urokinase receptor)
- PLD6 (phospholipase D family member 6)
- POLE4 (DNA polymerase epsilon 4, accessory subunit)
- PRR3 (proline rich 3)
- PSMG4 (proteasome assembly chaperone 4)
- PTK2B (protein tyrosine kinase 2 beta)
- PUS7L (pseudouridine synthase 7 like)
- PVR (PVR cell adhesion molecule)
- RABGGTB (Rab geranylgeranyltransferase subunit beta)
- RANBP6 (RAN binding protein 6)
- RBM4 (RNA binding motif protein 4)
- REXO1 (RNA exonuclease 1 homolog)
- RMI2 (RecQ mediated genome instability 2)
- RNF19A (ring finger protein 19A, RBR E3 ubiquitin protein ligase)
- RPL10 (ribosomal protein L10)
- RWDD1 (RWD domain containing 1)
- SAXO6 (stabilizer of axonemal microtubules 6)
- SCNM1 (sodium channel modifier 1)
- SERPINB8 (serpin family B member 8)
- SERPINC1 (serpin family C member 1)
- SESN2 (sestrin 2)
- SLC39A4 (solute carrier family 39 member 4)
- SLC61A1 (solute carrier family 61 member 1)
- SNRPB2 (small nuclear ribonucleoprotein polypeptide B2)
- SNRPF (small nuclear ribonucleoprotein polypeptide F)
- SP110 (SP110 nuclear body protein)
- SPHK2 (sphingosine kinase 2)
- SS18L1 (SS18L1 subunit of BAF chromatin remodeling complex)
- STC2 (stanniocalcin 2)
- STK36 (serine/threonine kinase 36)
- TANC2 (tetratricopeptide repeat, ankyrin repeat and coiled-coil containing 2)
- TFR2 (transferrin receptor 2)
- TMEM185B (transmembrane protein 185B)
- TMEM248 (transmembrane protein 248)
- TNFRSF10A (TNF receptor superfamily member 10a)
- TNFRSF1A (TNF receptor superfamily member 1A)
- TOMM40 (translocase of outer mitochondrial membrane 40)
- TOR1AIP2 (torsin 1A interacting protein 2)
- TP53I3 (tumor protein p53 inducible protein 3)
- TRHDE (thyrotropin releasing hormone degrading enzyme)
- TRIML2 (tripartite motif family like 2)
- TUBA4A (tubulin alpha 4a)
- TUSC2 (tumor suppressor 2, mitochondrial calcium regulator)
- UBE2L6 (ubiquitin conjugating enzyme E2 L6)
- UXT (ubiquitously expressed prefoldin like chaperone)
- VIM (vimentin)
- VMA12 (vacuolar ATPase assembly factor VMA12)
- VWDE (von Willebrand factor D and EGF domains)
- WDR45 (WD repeat domain 45)
- WSB2 (WD repeat and SOCS box containing 2)
- ZNF142 (zinc finger protein 142)
- ZNF22 (zinc finger protein 22)
- ZNF239 (zinc finger protein 239)
- ZNF354A (zinc finger protein 354A)
- ZNF384 (zinc finger protein 384)
- ZNF557 (zinc finger protein 557)
- ZNF580 (zinc finger protein 580)
- ZNF721 (zinc finger protein 721)
- ZNHIT6 (zinc finger HIT-type containing 6)

Down-regulated or lower (147):
ABHD18, ACSF2, ADCY10, ALDH3B1, ALG14, ALKBH6, ANK3, ANKRD44, ANXA6, ASXL2, ATP7B, ATP9B, AZGP1, BLOC1S2, BMP4, BOK, BPTF, BRD10, CAMKK1, CCDC91, CCNF, CDK10, CENPH, CERCAM, CMC2,
COL6A3, COMMD3-BMI1, COX11, CUEDC1, DCAF16, DMD, DNM1L, EEF2K, ELMO1, ENO1, ENTPD2, ERN1, FAAH, FAM3A, FANCA, FBXL8, FBXW4, FCSK, FOXRED2, G2E3, GATD1, GREB1, H1-2, HDAC4, HID1,
HIF1A, HIVEP1, HOOK2, HPS4, HSCB, HSPG2, IER5, IGFBP2, IGFBP5, IL13RA1, JRKL, KIAA1210, KLHL24, KLK6, LARP6, LMF1, LRP10, LRP11, LRP5, LRRC28, MADD, MAN2C1, METRNL, MGAT4B, MIGA2,
MRNIP, MT1E, MT1F, MT2A, NBEAL1, NCOA6, NMNAT3, NPNT, OGFRL1, PCBD1, PIGX, PIMREG, PITPNC1, PLEC, PLEKHA6, PMF1, POLK, PPP2R3A, PRSS23, PSRC1, PTGES, R3HDM2, RAB37, RASAL1, RGN,
RNF130, RNF141, RNF185, S100PBP, SEC61B, SEMA4D, SHROOM1, SLC25A26, SLC2A4RG, SLC38A7, SLC6A6, SNX25, SOX4, SP6, SPATA2, SRCIN1, STK17A, STRIP2, SUCO, SYNE1, TBC1D22B, TBC1D30, TCTN2, TEC, TFCP2L1,
TIGD5, TLE1, TMCO4, TMEM41B, TMTC2, TRAIP, TTC39B, TTLL4, UPF3A, USP28, VPS54, VWA5B2, ZBTB41, ZCCHC24, ZNF276, ZNF280D, ZNF362, ZNF483, ZNF525, ZNF669, ZNF776, ZSCAN21

Set: Levosimendan
